# BRD-K99530482

Organism: Homo sapiens
Source: Harmonizome dataset LINCS L1000 CMAP Chemical Perturbation Consensus Signatures
Set type: small molecule perturbation
Association: gene-small molecule associations by differential expression of gene following small molecule perturbation
Measurement: gene expression by L1000 assay

Increased expression (208):
EPCIP, NPY, NOX4, FNDC4, ACP6, RITA1, PNMA2, PRKCA, SH3GL1, RPS28, FBRS, AQP4, GRK4, GPR32, TCP10L, B3GNT4, LGALS1, ABCB7, SAMD4A, EFHD2, MGAT4A, TNFRSF11A, CNGA3, STXBP2, LYL1,
CDK6, ANKRD1, PI3, P2RX2, SRRD, SPRING1, DNAAF5, SPATA6, ARID5A, EFR3A, TREM2, CRCP, ZFP36L1, OXTR, TAGLN, EIF3G, CCDC6, NEUROD6, RENBP, RB1, NUDT7, SCLY, TNIK, KCNIP1, RPL23AP7,
BLM, SPPL2B, CNN1, CLCN4, ITGB2, TFB1M, PTDSS2, HCRT, ZNF85, BCL7A, GNA12, TXNRD2, SF3A2, HDHD3, GPX4, REEP2, BATF3, HES2, SYTL2, KCNJ16, GPX1, COX16, BMP2, SASH3, PARP8,
ARF3, NRCAM, SURF2, GFAP, SLITRK5, DNM1L, AKAP4, APOC2, GRK3, POU3F2, HOXA6, AGPAT5, ARMCX4, ZNF335, NR2E1, LMOD1, SHC3, NOC4L, TEX13B, PRR34, BBLN, YTHDF1, ODAM, CDH16, KCNQ3,
IZUMO4, TXN2, DDX31, PPP3CC, CSNK1D, ADGRL3, PSMG1, MPV17, CPVL, TP53, TLN2, SACS, TGFA, TFEB, GAPVD1, UBE2NL, GRIK5, TAAR3P, PMFBP1, AIF1, CLEC16A, HNRNPL, SPI1, ALPK3, BIK,
TPI1, CAMK1, DIO2, AP4M1, STAC, RHOG, SCN1B, INPP5K, CEBPA, VASH1, MCAT, RIN2, SULT2B1, FAM168A, DGKI, EPHA4, CD33, ICOSLG, SHARPIN, ZFP2, LINC01565, BCS1L, ACOT8, MRPL2, HGS,
MDM4, APEX2, GRM1, LGALS3, PRDM16, NINJ2, SORBS3, IL1RAP, PLN, SPHK1, MAP3K20, SCNM1, SETD3, MPP3, SLC52A2, URB2, TUFM, CTNND2, MYL9, NPHS1, ZNF93, TEX13A, ALOX5AP, PUDP, CDH6,
C1orf21, LRRN3, TENM4, GAP43, ADORA3, EXOSC4, TADA3, KIR2DL1, ACTMAP, BRPF1, DBNDD1, CDKL5, SMS, CTSW, IFIT5, LY86, IGSF1, SOBP, PTCH2, DRC4, WSCD1, LILRA2, FZD1, BRINP1, MAPK10,
LDLRAD4, FHL3, PGM5, OGG1, SLC4A4, PPY, NUDT18, PDE5A

Decreased expression (253):
RBM6, RBM5, SEC62, MEST, CCS, THAP9-AS1, SLC35B1, EML2, SDF2L1, HSP90B1, COL15A1, EFCAB14, MTO1, TTC17, NASP, BTN2A1, ERBB3, SERPING1, SRSF4, KLKB1, KDM7A, FNBP4, DLX5, MAP9, LUC7L,
NUCB2, GOLGA3, LAX1, FKBP2, TSC22D1, RBM4, TNPO3, TXLNA, TMEM39A, PDIA3, PDIA4, MARK3, DHX16, GTF2H4, HSP90AB1, STX18, ZNF75D, SKAP1, LRP12, RFX3, CTCF, CLASRP, CBX1, SRRM2, BRD7,
CD200, DHX38, PIM2, ERCC5, SLC22A1, VPS39, FIP1L1, NRG1, TENT5C, RSRC2, BTN2A2, SNAI2, MCM2, PGR, FETUB, EIF4A2, ANKS1B, TFG, GABBR1, SERPINA6, PPID, OSBP, FUT1, PSAT1, KAT6A,
GAS6, GLS2, ABCF1, PDYN, CYP2C19, GYS2, ZNF83, GP6, ATG3, RPS20, ADGRA2, RPL30, TDP2, BTG1, HMGCL, PSMD5, PIK3R3, RPL36AL, OTC, MMP19, UBE2V1, HLA-C, TAP2, MANF, MMP26,
IVNS1ABP, RPL3, RASIP1, LAMB1, EXT2, CYP2C8, PRKAB1, CALU, ZNF165, OSBPL11, C11orf24, IGF2R, FOXL2, CALCA, RIOK2, NID1, MMP14, LMAN2, NMT1, SEC24D, ZNF768, BMS1, RAD23B, ZNF212, HEPH,
TJP1, MXD1, NUDT2, PPWD1, UIMC1, MRPL16, LRPAP1, GSTA1, EDRF1, HSD17B4, IRF4, BAAT, YTHDF2, MICAL3, LIMS3, STAMBPL1, RTCA, GOLGA5, OARD1, GCC1, SAGE1, GRHL2, GNL2, TRIM27, SNRK,
BAHD1, PON1, BRD2, HLA-F, EMD, RAB2A, ARHGAP25, TAF12, SLC33A1, SLC6A16, ZNF814, SCN11A, SLC26A6, HSPA5, RPL11, CRELD1, SLC38A4, HOOK1, TOB2, BCHE, CLK2, PPIG, CHST1, MTMR4, VCPKMT,
CR1, CTSF, CBS, CDK11A, C2, OR1E1, RANBP9, HTR2C, FOLH1B, RAB3GAP1, CDK5RAP3, ZNF695, POU2AF1, EZH2, CYP2C9, CD248, ITM2C, ZFP36L2, HAO1, ENPP2, TCF12, ANKS1A, TMEM59, OS9, BNIP2,
ICMT, MAGEA11, ATP5IF1, PKLR, CACNA1C, DNAJB9, PEG3, WDR33, LILRB5, PHKB, NUPR1, B4GALT4, ZXDC, KRCC1, EIF1, ZNF10, SHMT2, FCMR, PSMA2, ITIH4, LPA, PRAME, EGFL6, DAPP1, SERPIND1,
HNRNPH3, KCNK2, RPL18, PELO, RPL19, GALNT11, PDAP1, PTK7, ENGASE, UXT, ITIH1, SPCS3, LMNB1, NDUFAF1, BAG3, MYLIP, ABT1, BET1, PPT2, LGI2, CEACAM1, GPR88, KDM2A, ZNF767P, C8B,
IFT20, TJAP1, FUS
